BRD-K76401790_JNK-IN-5A_HT29_24_h_10_um
Homo sapiens, Harmonizome dataset LINCS L1000 CMAP Signatures of Differentially Expressed Genes for Small Molecules

Set type: small molecule perturbation
Association: gene-small molecule associations by differential expression of gene following small molecule perturbation
Measurement: gene expression by L1000 assay

Increased expression (53):
- KIF14 (kinesin family member 14)
- AURKA (aurora kinase A)
- LRP4 (LDL receptor related protein 4)
- FHL2 (four and a half LIM domains 2)
- SFN (stratifin)
- MT1X (metallothionein 1X)
- TPBG (trophoblast glycoprotein)
- FOLR1 (folate receptor alpha)
- MT1E (metallothionein 1E)
- ANOS1 (anosmin 1)
- FBN2 (fibrillin 2)
- BEX1 (brain expressed X-linked 1)
- PRSS21 (serine protease 21)
- C7 (complement C7)
- RPS11 (ribosomal protein S11)
- CDH3 (cadherin 3)
- MT1F (metallothionein 1F)
- TRPS1 (transcriptional repressor GATA binding 1)
- SDC2 (syndecan 2)
- ALDH1A3 (aldehyde dehydrogenase 1 family member A3)
- TGFB3 (transforming growth factor beta 3)
- PLS3 (plastin 3)
- FOSL1 (FOS like 1, AP-1 transcription factor subunit)
- ANXA3 (annexin A3)
- C6orf62 (chromosome 6 open reading frame 62)
- FLRT2 (fibronectin leucine rich transmembrane protein 2)
- GOLM1 (golgi membrane protein 1)
- ID1 (inhibitor of DNA binding 1)
- CLIC4 (CLIC family member 4)
- KIF20A (kinesin family member 20A)
- MT1HL1 (metallothionein 1H like 1)
- COL18A1 (collagen type XVIII alpha 1 chain)
- UBE2S (ubiquitin conjugating enzyme E2 S)
- NRCAM (neuronal cell adhesion molecule)
- NMU (neuromedin U)
- PLK1 (polo like kinase 1)
- HDAC6 (histone deacetylase 6)
- TBX2 (T-box transcription factor 2)
- SPTBN1 (spectrin beta, non-erythrocytic 1)
- CCND1 (cyclin D1)
- 1060P11.3
- MT1H (metallothionein 1H)
- IGFBP7 (insulin like growth factor binding protein 7)
- MT1G (metallothionein 1G)
- ETS1 (ETS proto-oncogene 1, transcription factor)
- MT2A (metallothionein 2A)
- WDR7 (WD repeat domain 7)
- PEG3 (paternally expressed 3)
- RPS5 (ribosomal protein S5)
- MACF1 (microtubule actin crosslinking factor 1)
- CLEC2B (C-type lectin domain family 2 member B)
- LAMA3 (laminin subunit alpha 3)
- DKK3 (dickkopf Wnt signaling pathway inhibitor 3)

Decreased expression (72):
GDF15, PLAT, NET1, SMCO4, MTHFD2, MTSS1, DTL, TOP2A, FAM120A, HILPDA, LGALS3, UBE2A, TRIB1, VCAM1, DDC, CCL20, HSPA1A, CYB5A, HLA-DQB1, FIS1, CDK1, MLF1, GNG11, SEPTIN2, PEG10,
SLC2A3, ATP1B1, CXCL12, TCN1, TOMM70, ECHDC2, TNFSF10, UBE2C, ZFP36L1, TFPI2, TNFAIP2, DNAJB1, CPOX, HPGD, BET1, GINS1, ROBO1, GEM, TMX4, CD200, RGS2, LOC100505650, DUSP6, SRGN, BHLHE41,
CITED2, UCP2, RNASE4, RNMT, RRM2, TPPP3, CHEK2, HES1, HMOX1, AKR1C3, ELP5, HLA-DQA1, BIRC3, ZFAND5, NUSAP1, HBB, HSPA6, PRKCD, KRT23, SRC, AQP3, ST3GAL6
